# PNMT

Organism: Homo sapiens
Source: Harmonizome dataset CM4AI KOLF21J CRISPRi Gene Perturbation Atlas
Set type: gene perturbation
Association: gene-gene perturbation associations by differential expression of gene A following perturbation of gene B
Measurement: gene expression by RNA-seq

phenylethanolamine N-methyltransferase. The product of this gene catalyzes the last step of the catecholamine biosynthesis pathway, which methylates norepinephrine to form epinephrine (adrenaline). The enzyme also has beta-carboline 2N-methyltransferase activity. This gene is thought to play a key step in regulating epinephrine production. Alternatively spliced transcript variants have been found for this gene. [provided by RefSeq, Nov 2012] (NCBI Entrez Gene Database, 5409)

Increased expression (241):
OR2AT4, OR2A1, SPDYE6, PLVAP, NDRG1, LY86, TNFRSF13B, CARD18, WDR87, IYD, SLC26A4, SLC46A3, RS1, ATP13A5, TMEM236, OR51B5, PSAPL1, DAO, CLEC3A, PTPRC, KLHL33, NKX2-4, RAB44, HDC, LIPM,
SPINK4, TEX13B, PECAM1, CA1, LYZL6, NRROS, CYP4F12, TPSD1, MS4A18, SLC28A3, TTLL2, IVD, OR1D2, GPR22, RPE65, PCDHB9, TNNI1, HES7, PNMA5, OR10A2, TKTL1, PAX7, PAX5, SULT1A4, TUBB1,
SLC30A4, ACOT12, ZIC4, CATSPERH, ELOA2, CABCOCO1, GK3, LORICRIN, HTD2, H3-5, SELE, ZNF728, ST6GALNAC1, CYP21A2, TAF9B, SOFU1, GSTT4, SPMAP1, CIROZ, LOC114841035, NHERF4, LOC122526780, TMA7B, LY6L, GLYATL1B,
ARMH2, CFAP107, GARIN4, APOBEC3A, TMPRSS3, VCX3A, CCR4, EXOC3L4, SLC12A3, IFNL2, C1QTNF9, RNF113B, SMLR1, IL5, HAPLN2, SCRT1, FGFBP1, GPR85, ACSL5, SAG, LY6K, REP15, DYNLRB2, HTR3C, PARVG,
KL, CSF3, DLK2, NPIPB8, CACNA1S, PRDM16, LDLRAD1, FZD1, AGR2, SPRN, CEACAM16, KRT15, KCNV1, DES, APOD, SIGLEC16, ACKR1, PRRX1, GRAP2, CD8B, TCAP, LAMP3, FUT6, POTEF, SP100,
CARD9, CHRNA6, IGFBP1, CDHR4, MKRN3, PRM1, GOLGA6A, WFDC8, SCGB1D4, NPBWR1, CYS1, VWA7, MYLK2, ADORA3, SMAD9, KLK7, ZNF541, PCDHA11, CST9, KLK11, EBLN1, C11orf91, TBC1D28, MAGEA10, MRC1,
TMEM255A, WFDC11, CD22, LKAAEAR1, CACNG3, LOXL4, ASCL5, ASCL2, NPY2R, GPT, TRIML1, SPACA1, SPACA4, ITGAD, NLRP14, CYP4A22, KIAA1755, ARSH, CCDC87, SRD5A2, NLRP3, CEACAM20, SERPINB2, TGM7, TGM5,
BPIFC, PHGR1, TEX35, SLC34A1, CAPSL, PADI3, PPP1R3G, C4BPB, ADAM18, TRAF3IP3, IFITM10, HRH1, PEX12, KCNJ10, SLC12A2, AKR7A2, TMPRSS12, GLRB, SLC18B1, SYVN1, SLC15A5, CHRNB2, NPSR1, ABCC3, PDCD4,
LAP3, ANKIB1, SRFBP1, MEIOC, BLOC1S6, ZNF835, IWS1, SH3GLB1, DENND11, GCH1, CD7, FOXO6, SCIMP, ERBB3, ADI1, LBH, SIGIRR, ST8SIA4, CCDC186, TMEM40, WDR7, ST6GAL2, SLFNL1, FBXO42, ETFDH,
FKRP, RAB14, RPS28, MYO15B, LRCH1, OPTN, EBF1, UBAP2, NCK1, HHIP, IFITM1, C19orf38, UQCC5, MTERF2, STEAP2, POFUT4

Decreased expression (78):
- SPMIP10 (sperm microtubule inner protein 10)
- NOD2 (nucleotide binding oligomerization domain containing 2)
- CYP2C8 (cytochrome P450 family 2 subfamily C member 8)
- C11orf86 (chromosome 11 open reading frame 86)
- MOGAT3 (monoacylglycerol O-acyltransferase 3)
- LRRIQ4 (leucine rich repeats and IQ motif containing 4)
- BRICD5 (BRICHOS domain containing 5)
- CLCF1 (cardiotrophin like cytokine factor 1)
- GABRG1 (gamma-aminobutyric acid type A receptor subunit gamma1)
- SSTR1 (somatostatin receptor 1)
- TM4SF1 (transmembrane 4 L six family member 1)
- H4C12 (H4 clustered histone 12)
- VN1R1 (vomeronasal 1 receptor 1)
- BNC1 (basonuclin zinc finger protein 1)
- LGSN (lengsin, lens protein with glutamine synthetase domain)
- GPR83 (G protein-coupled receptor 83)
- ABHD15 (abhydrolase domain containing 15)
- AMBP (alpha-1-microglobulin/bikunin precursor)
- SERPINA10 (serpin family A member 10)
- LCP2 (lymphocyte cytosolic protein 2)
- OPRK1 (opioid receptor kappa 1)
- KLF1 (KLF transcription factor 1)
- DDX4 (DEAD-box helicase 4)
- CCNA1 (cyclin A1)
- EMP1 (epithelial membrane protein 1)
- TF (transferrin)
- IPO9 (importin 9)
- ACSM3 (acyl-CoA synthetase medium chain family member 3)
- BMP2 (bone morphogenetic protein 2)
- ZNF471 (zinc finger protein 471)
- STAC2 (SH3 and cysteine rich domain 2)
- BHLHE41 (basic helix-loop-helix family member e41)
- DNAJC10 (DnaJ heat shock protein family (Hsp40) member C10)
- HECTD4 (HECT domain E3 ubiquitin protein ligase 4)
- CRYZL2P-SEC16B (CRYZL2P-SEC16B readthrough)
- P4HA2 (prolyl 4-hydroxylase subunit alpha 2)
- METTL5 (methyltransferase 5, N6-adenosine)
- FHL3 (four and a half LIM domains 3)
- PAK2 (p21 (RAC1) activated kinase 2)
- C11orf52 (chromosome 11 open reading frame 52)
- SLC31A2 (solute carrier family 31 member 2)
- EFHB (EF-hand domain family member B)
- ALDH1L1 (aldehyde dehydrogenase 1 family member L1)
- ARHGEF2 (Rho/Rac guanine nucleotide exchange factor 2)
- ZCCHC10 (zinc finger CCHC-type containing 10)
- HSPA2 (heat shock protein family A (Hsp70) member 2)
- ARHGEF26 (Rho guanine nucleotide exchange factor 26)
- YBX3 (Y-box binding protein 3)
- GYG1 (glycogenin 1)
- CREB3L2 (cAMP responsive element binding protein 3 like 2)
- NUDT3 (nudix hydrolase 3)
- PSME3IP1 (proteasome activator subunit 3 interacting protein 1)
- NT5E (5'-nucleotidase ecto)
- CA3 (carbonic anhydrase 3)
- PODNL1 (podocan like 1)
- SLC4A9 (solute carrier family 4 member 9)
- ALG8 (ALG8 alpha-1,3-glucosyltransferase)
- IL23A (interleukin 23 subunit alpha)
- AMDHD1 (amidohydrolase domain containing 1)
- NPPC (natriuretic peptide C)
- KLF10 (KLF transcription factor 10)
- BICRAL (BICRA like chromatin remodeling complex associated protein)
- NDST2 (N-deacetylase and N-sulfotransferase 2)
- CABLES1 (Cdk5 and Abl enzyme substrate 1)
- SART1 (spliceosome associated factor 1, recruiter of U4/U6.U5 tri-snRNP)
- PPP2R2A (protein phosphatase 2 regulatory subunit Balpha)
- CTDNEP1 (CTD nuclear envelope phosphatase 1)
- ARHGAP1 (Rho GTPase activating protein 1)
- PIGG (phosphatidylinositol glycan anchor biosynthesis class G (EMM blood group))
- HMGN4 (high mobility group nucleosomal binding domain 4)
- TRAPPC12 (trafficking protein particle complex subunit 12)
- ACADM (acyl-CoA dehydrogenase medium chain)
- DDX19B (DEAD-box helicase 19B)
- PDGFRL (platelet derived growth factor receptor like)
- SLC2A1 (solute carrier family 2 member 1)
- PFDN4 (prefoldin subunit 4)
- CEP15 (centrosomal protein 15)
- DVL1 (dishevelled segment polarity protein 1)
